Organism: Homo sapiens
Source: Harmonizome dataset LINCS L1000 CMAP Signatures of Differentially Expressed Genes for Small Molecules
Set type: small molecule perturbation
Association: gene-small molecule associations by differential expression of gene following small molecule perturbation
Measurement: gene expression by L1000 assay

Increased expression (37):
CADM1 KRT6B CDKN1C WIF1 ST6GALNAC5 SERPINE2 DDIT4 SUCO IGFBP2 SELENBP1 CXCL14 HOXC6 SPON1 NPIPB3 LAMP5 REG1A NIBAN1 ARPP19 STK10 RHOH JCHAIN REG3A CD27 GM2A HMGCS1
ALOX15B ID4 ACP3 ADH1B GGH FBXO11 FABP4 TOX PTGS1 CD24 CLIC5 FST

Decreased expression (45):
PBX3 AK2 EGFR FCGBP MYOF FGA NMT1 TLCD3A CPD CX3CR1 MYO5C DPYD ABHD2 1060P11.3 HNMT SPRED2 CLEC11A CAST DUSP10 IER3 UBE3C LBP RXYLT1 AZU1 PURA
FAM3C ANXA1 RNASE3 BRCA1 RNF128 DUSP6 VCAN NT5E ANKRD36B IGFBP1 KYNU KRT19 F13A1 SAMD4A RNASE2 ANXA4 RHOB PLAC8 FGG TPST2

Gene set: BRD-K53414658_-666_HEPG2_6.0_h_10.0_um
